Set: AD-24-KU93_10uM
Species: Homo sapiens
Database: Harmonizome dataset NIBR DRUG-seq U2OS MoA Box Gene Expression Profiles
Description: Dose=10uM, (6,7-dimethoxy-3,4-dihydroisoquinolin-2(1H)-yl){2-[(4-methoxyphenyl)amino]-1,3-thiazol-4-yl}methanone (Novartis, 1096807)
Link: https://pubchem.ncbi.nlm.nih.gov/compound/1096807
Set type: drug perturbation
Association: gene-drug perturbation associations by differential expression of gene following drug perturbation
Measurement: gene expression by RNA-seq

Increased expression (8):
PDIA4 RPS18 FKBP1A NDUFA7 NFAM1 VKORC1 APRT CD44

Decreased expression (9):
- PGAM5 (PGAM family member 5, mitochondrial serine/threonine protein phosphatase)
- MRPS6 (mitochondrial ribosomal protein S6)
- HNRNPUL2 (heterogeneous nuclear ribonucleoprotein U like 2)
- IMMP1L (inner mitochondrial membrane peptidase subunit 1)
- ARAF (A-Raf proto-oncogene, serine/threonine kinase)
- CMC2 (C-X9-C motif containing 2)
- DNM2 (dynamin 2)
- MAN1C1 (mannosidase alpha class 1C member 1)
- HJURP (Holliday junction recognition protein)
